Organism: Homo sapiens
Source: Harmonizome dataset LINCS L1000 CMAP Chemical Perturbation Consensus Signatures
Set type: small molecule perturbation
Association: gene-small molecule associations by differential expression of gene following small molecule perturbation
Measurement: gene expression by L1000 assay

Increased expression (9):
- GAPDH (glyceraldehyde-3-phosphate dehydrogenase)
- GABRR2 (gamma-aminobutyric acid type A receptor subunit rho2)
- CIDEA (cell death inducing DFFA like effector a)
- AXIN1 (axin 1)
- AIRE (autoimmune regulator)
- AVPR2 (arginine vasopressin receptor 2)
- MC5R (melanocortin 5 receptor)
- TMEM140 (transmembrane protein 140)
- APLNR (apelin receptor)

Decreased expression (7):
PAN2, BCL6, NSUN6, TLR4, PGAM1, ITGB2, NFATC3

Gene set: BRD-K08461556
